# IQ 1_A-172

Organism: Homo sapiens
Source: Harmonizome dataset Tahoe Therapeutics Tahoe 100M Perturbation Atlas
Set type: drug perturbation
Association: gene-drug perturbation associations by differential expression of gene following drug perturbation
Measurement: gene expression by RNA-seq

IQ 1 perturbation in A-172 cell line (Tahoe Therapeutics)

Increased expression (100):
PODXL CALR AKAP12 CDH13 AHNAK TMSB4X SPTBN1 GAPDH PLAT HSP90B1 FLNB NAV1 FLNA CD44 KCNMA1 EEF2 HSP90AB1 FSTL1 ACTG1 COL5A1 PALM2AKAP2 THBS2 FTH1 HNRNPA2B1 APP
MT2A S100A10 MYH9 ANKRD11 AHNAK2 TRIO ITGA3 ASPH ANXA2 BHLHE40 TPM3 EFNA5 SRRM2 EGFR MKI67 PTMA DOCK5 SEPTIN9 DCBLD2 LOXL2 PRRC2C MPRIP HDAC9 NFE2L1 YWHAZ
ARHGEF10 MACF1 RNF213 CANX TPM4 CENPF IGFN1 LMNA HSP90AA1 PBX3 PLEC MDM2 MAP1B P4HB ENO1 LDHA NAV2 SMAD3 BCL2L1 DSPP CALM1 C1D CAPN2 MCL1 EIF4H
NT5E HDLBP RASSF8 L1CAM LAMC1 SIPA1L3 RRM2 CAVIN1 TPR SPTAN1 ITPR3 DST GOLM1 HIVEP2 HLA-C EIF3A ABL2 PRELID2 HLA-B QSOX1 CTSB NPM1 COL3A1 BACE2 YWHAE

Decreased expression (100):
SPARC, COL8A1, FBN1, IFIT2, IFIT3, ZC3HAV1, ZFP36L1, SUCNR1, COL1A2, RSAD2, DIRAS3, SOD2, ABI3BP, SERPINE2, SCD, AKT3, DKK1, PHLDA1, IGFBP3, TAX1BP1, MYADM, IFIH1, HILPDA, VIM, S100A6,
PRSS23, SEMA5A, MT1X, FNDC3A, TAGLN2, TIMP2, MX2, S100A4, WTAP, ERO1A, AUTS2, SAMD9, NT5C2, UBC, MARCKS, PFN1, TPM1, DPYSL3, TENT5A, RPS6KC1, WARS1, SDK1, LPCAT2, GOLGA4, NFKBIZ,
SRPK2, SPAG9, SBF2, RTN4, TAPBP, MSI2, JAZF1, SLC38A1, OASL, PIAS1, PICALM, MXI1, ARL4C, MAP4, MAP3K2, PRKD3, SORBS2, IFI44, TFG, ZNF207, FAM162A, PMAIP1, KDM6A, FRMD5, NR3C1,
DDX60, FNDC3B, ADAM9, RICTOR, B4GALT5, ATP13A3, KIFAP3, CXXC5, STARD4, PCGF5, NFIX, ADAMTS6, IER3, GPC6, ARL15, MEIS2, KMT2C, FGF13, SOX9, ZNF292, RAB1A, CCL5, CD109, SSBP2, NFAT5
